Organism: Homo sapiens
Source: Harmonizome dataset Carcinogenome Chemical Perturbation Carcinogenicity Signatures
Set type: small molecule perturbation
Association: gene-small molecule perturbation associations by differential expression of gene following small molecule perturbation
Measurement: gene expression by L1000 assay

Increased expression (31):
ZNF586 PRKCH RRS1 ZNF544 ZNF419 ZNF551 SLC6A13 ROS1 YAP1 PLA2G3 TUBA3E PCDHGA3 CSAG2 ZNF134 ZNF550 AURKC RPAP2 HSPA1L CCR3 MGAM NAALADL1 ZNF426 EXOSC5 PAFAH2 AARS1
APOC3 ZKSCAN4 EXOSC4 PECR TUBA3C KLF3

Decreased expression (17):
- NPDC1 (neural proliferation, differentiation and control 1)
- COG2 (component of oligomeric golgi complex 2)
- LDHD (lactate dehydrogenase D)
- HACD3 (3-hydroxyacyl-CoA dehydratase 3)
- SLC35A1 (solute carrier family 35 member A1)
- COG5 (component of oligomeric golgi complex 5)
- KRT14 (keratin 14)
- YTHDF1 (YTH N6-methyladenosine RNA binding protein F1)
- GNB2 (G protein subunit beta 2)
- PIK3CA (phosphatidylinositol-4,5-bisphosphate 3-kinase catalytic subunit alpha)
- LAMB1 (laminin subunit beta 1)
- HEBP1 (heme binding protein 1)
- RINT1 (RAD50 interactor 1)
- ARAF (A-Raf proto-oncogene, serine/threonine kinase)
- TM9SF3 (transmembrane 9 superfamily member 3)
- DENR (density regulated re-initiation and release factor)
- CYBA (cytochrome b-245 alpha chain)

Gene set: CRCGN015_MCF10A_48H:K04
dimethoxane 98.8 um perturbation at 48 h in MCF10A (Carcinogenome)
